# CHEMBL1436068

Organism: Homo sapiens
Source: Harmonizome dataset DeepCoverMOA Drug Mechanisms of Action
Set type: drug perturbation
Association: gene-small molecule associations by differential expression of gene following small molecule perturbation
Measurement: protein expression by mass spectrometry

High expression (100):
- AZGP1 (alpha-2-glycoprotein 1, zinc-binding)
- COL1A1 (collagen type I alpha 1 chain)
- WHR1 (winged helix repair factor 1)
- R3HDM4 (R3H domain containing 4)
- HOXA9 (homeobox A9)
- C19orf44 (chromosome 19 open reading frame 44)
- CXXC5 (CXXC finger protein 5)
- CALU (calumenin)
- MT-CO1 (mitochondrially encoded cytochrome c oxidase I)
- DDX60L (DExD/H-box 60 like)
- COL7A1 (collagen type VII alpha 1 chain)
- SELENOK (selenoprotein K)
- MTSS2 (MTSS I-BAR domain containing 2)
- DNAH6 (dynein axonemal heavy chain 6)
- MYO9A (myosin IXA)
- RAP1B (RAP1B, member of RAS oncogene family)
- TTLL7 (tubulin tyrosine ligase like 7)
- COL11A1 (collagen type XI alpha 1 chain)
- KLF2 (KLF transcription factor 2)
- GAREM1 (GRB2 associated regulator of MAPK1 subtype 1)
- RAB6B (RAB6B, member RAS oncogene family)
- PSEN2 (presenilin 2)
- TLE5 (TLE family member 5, transcriptional modulator)
- CCAR2 (cell cycle and apoptosis regulator 2)
- CALD1 (caldesmon 1)
- RNFT2 (ring finger protein, transmembrane 2)
- AARS1 (alanyl-tRNA synthetase 1)
- FBF1 (Fas binding factor 1)
- CACNB3 (calcium voltage-gated channel auxiliary subunit beta 3)
- ARL6IP6 (ARF like GTPase 6 interacting protein 6)
- IRF5 (interferon regulatory factor 5)
- VIM (vimentin)
- ORC3 (origin recognition complex subunit 3)
- NOLC1 (nucleolar and coiled-body phosphoprotein 1)
- ZNF394 (zinc finger protein 394)
- ZBTB6 (zinc finger and BTB domain containing 6)
- CCDC170 (coiled-coil domain containing 170)
- AGTPBP1 (ATP/GTP binding carboxypeptidase 1)
- ACTN4 (actinin alpha 4)
- ZNF107 (zinc finger protein 107)
- NIPA2 (NIPA magnesium transporter 2)
- HOXA7 (homeobox A7)
- LSM5 (LSM5 homolog, U6 small nuclear RNA and mRNA degradation associated)
- RNF169 (ring finger protein 169)
- MATR3 (matrin 3)
- RBKS (ribokinase)
- ARHGEF40 (Rho guanine nucleotide exchange factor 40)
- RAB40C (RAB40C, member RAS oncogene family)
- SNX33 (sorting nexin 33)
- ABITRAM (actin binding transcription modulator)
- SHANK3 (SH3 and multiple ankyrin repeat domains 3)
- ELOVL6 (ELOVL fatty acid elongase 6)
- PUM1 (pumilio RNA binding family member 1)
- TESK1 (testis associated actin remodelling kinase 1)
- DUOX1 (dual oxidase 1)
- CERK (ceramide kinase)
- ZNF197 (zinc finger protein 197)
- NFKBIA (NFKB inhibitor alpha)
- SELENOI (selenoprotein I)
- TYSND1 (trypsin like peroxisomal matrix peptidase 1)
- RFXANK (regulatory factor X associated ankyrin containing protein)
- E2F2 (E2F transcription factor 2)
- GUK1 (guanylate kinase 1)
- YBX3 (Y-box binding protein 3)
- TSLIG1 (tRNA splicing ligase complex subunit 1)
- E4F1 (E4F transcription factor 1)
- ALS2CL (ALS2 C-terminal like)
- VWDE (von Willebrand factor D and EGF domains)
- MSANTD4 (Myb/SANT DNA binding domain containing 4 with coiled-coils)
- FOXJ2 (forkhead box J2)
- NCAM1 (neural cell adhesion molecule 1)
- TCOF1 (treacle ribosome biogenesis factor 1)
- FGFR1OP2 (FGFR1 oncogene partner 2)
- ANKRD13A (ankyrin repeat domain 13A)
- VSIG10 (V-set and immunoglobulin domain containing 10)
- ZNF335 (zinc finger protein 335)
- PRG4 (proteoglycan 4)
- HDAC5 (histone deacetylase 5)
- RNF111 (ring finger protein 111)
- FANCC (FA complementation group C)
- HES1 (hes family bHLH transcription factor 1)
- MT1F (metallothionein 1F)
- CTDSP1 (CTD small phosphatase 1)
- PUM2 (pumilio RNA binding family member 2)
- CHCHD4 (coiled-coil-helix-coiled-coil-helix domain containing 4)
- PAH (phenylalanine hydroxylase)
- LAMA1 (laminin subunit alpha 1)
- CASZ1 (castor zinc finger 1)
- FAT3 (FAT atypical cadherin 3)
- ZNF711 (ZFX family zinc finger ZNF711)
- PPP1R14B (protein phosphatase 1 regulatory inhibitor subunit 14B)
- IQCJ-SCHIP1 (IQCJ-SCHIP1 readthrough)
- PALB2 (partner and localizer of BRCA2)
- ARHGAP22 (Rho GTPase activating protein 22)
- PAQR7 (progestin and adipoQ receptor family member 7)
- PRKAA2 (protein kinase AMP-activated catalytic subunit alpha 2)
- ABCA13 (ATP binding cassette subfamily A member 13)
- BRWD3 (bromodomain and WD repeat domain containing 3)
- FAM135A (family with sequence similarity 135 member A)
- GLI2 (GLI family zinc finger 2)

Low expression (100):
- ZNF714 (zinc finger protein 714)
- PIP (prolactin induced protein)
- KRT8 (keratin 8)
- PLEKHG6 (pleckstrin homology and RhoGEF domain containing G6)
- PPP2R2D (protein phosphatase 2 regulatory subunit Bdelta)
- CBX7 (chromobox 7)
- ATP8B1 (ATPase phospholipid transporting 8B1)
- KMT2C (lysine methyltransferase 2C)
- FGB (fibrinogen beta chain)
- TMEM67 (transmembrane protein 67)
- PRR3 (proline rich 3)
- SLC25A39 (solute carrier family 25 member 39)
- ADIRF (adipogenesis regulatory factor)
- SERF2 (small EDRK-rich factor 2)
- F13A1 (coagulation factor XIII A chain)
- ARNT2 (aryl hydrocarbon receptor nuclear translocator 2)
- CLN8 (CLN8 transmembrane ER and ERGIC protein)
- MFSD6 (major facilitator superfamily domain containing 6)
- ATP6V1E2 (ATPase H+ transporting V1 subunit E2)
- GTF2A2 (general transcription factor IIA subunit 2)
- TPM4 (tropomyosin 4)
- ABCC9 (ATP binding cassette subfamily C member 9)
- IL10RB (interleukin 10 receptor subunit beta)
- TMEM200A (transmembrane protein 200A)
- UBE2B (ubiquitin conjugating enzyme E2 B)
- ZNF805 (zinc finger protein 805)
- NMU (neuromedin U)
- TDG (thymine DNA glycosylase)
- CDK14 (cyclin dependent kinase 14)
- SMN1 (survival of motor neuron 1, telomeric)
- USP27X (ubiquitin specific peptidase 27 X-linked)
- PDRG1 (p53 and DNA damage regulated 1)
- HSPH1 (heat shock protein family H (Hsp110) member 1)
- TOMM5 (translocase of outer mitochondrial membrane 5)
- MCRIP1 (MAPK regulated corepressor interacting protein 1)
- NDOR1 (NADPH dependent diflavin oxidoreductase 1)
- ZNF692 (zinc finger protein 692)
- H2BC20P (H2B clustered histone 20, pseudogene)
- PIP5K1A (phosphatidylinositol-4-phosphate 5-kinase type 1 alpha)
- AMN1 (antagonist of mitotic exit network 1 homolog)
- COX11 (cytochrome c oxidase copper chaperone COX11)
- NFE2L3 (NFE2 like bZIP transcription factor 3)
- CHCHD1 (coiled-coil-helix-coiled-coil-helix domain containing 1)
- REXO5 (RNA exonuclease 5)
- CCDC85B (coiled-coil domain containing 85B)
- TOR2A (torsin family 2 member A)
- TMEM222 (transmembrane protein 222)
- POLR1D (RNA polymerase I and III subunit D)
- RNF126 (ring finger protein 126)
- IFT43 (intraflagellar transport 43)
- UNC93B1 (unc-93B1 regulator of TLR signaling)
- BRD8 (bromodomain containing 8)
- TPM1 (tropomyosin 1)
- ARPC3 (actin related protein 2/3 complex subunit 3)
- HSBP1 (heat shock factor binding protein 1)
- TSPAN14 (tetraspanin 14)
- LYRM4 (LYR motif containing 4)
- JPT1 (Jupiter microtubule associated homolog 1)
- FKBP1A (FKBP prolyl isomerase 1A)
- VPS54 (VPS54 subunit of GARP complex)
- DCAF4 (DDB1 and CUL4 associated factor 4)
- DPY30 (dpy-30 histone methyltransferase complex regulatory subunit)
- PPFIBP1 (PPFIB scaffold protein 1)
- ADCY6 (adenylate cyclase 6)
- HYAL2 (hyaluronidase 2)
- MOCOS (molybdenum cofactor sulfurase)
- KMT2B (lysine methyltransferase 2B)
- EIF1AX (eukaryotic translation initiation factor 1A X-linked)
- UBXN8 (UBX domain protein 8)
- PAQR4 (progestin and adipoQ receptor family member 4)
- CD82 (CD82 molecule)
- BMPR2 (bone morphogenetic protein receptor type 2)
- FAM241B (family with sequence similarity 241 member B)
- XBP1 (X-box binding protein 1)
- CYP2U1 (cytochrome P450 family 2 subfamily U member 1)
- ALDH1A1 (aldehyde dehydrogenase 1 family member A1)
- TNFRSF10D (TNF receptor superfamily member 10d)
- AKTIP (AKT interacting protein)
- ANKRD39 (ankyrin repeat domain 39)
- CPTP (ceramide-1-phosphate transfer protein)
- IER5L (immediate early response 5 like)
- FSTL1 (follistatin like 1)
- RPL10A (ribosomal protein L10a)
- BOK (BCL2 family apoptosis regulator BOK)
- SEC61A1 (SEC61 translocon subunit alpha 1)
- SUMO2 (small ubiquitin like modifier 2)
- LOXL2 (lysyl oxidase like 2)
- PRDX1 (peroxiredoxin 1)
- UTP14C (UTP14C small subunit processome component)
- PIM1 (Pim-1 proto-oncogene, serine/threonine kinase)
- ANAPC11 (anaphase promoting complex subunit 11)
- MOSPD3 (motile sperm domain containing 3)
- MAPK14 (mitogen-activated protein kinase 14)
- CBFA2T2 (CBFA2/RUNX1 partner transcriptional co-repressor 2)
- HAUS2 (HAUS augmin like complex subunit 2)
- NHP2 (NHP2 ribonucleoprotein)
- ACP1 (acid phosphatase 1)
- TRIML2 (tripartite motif family like 2)
- COMMD7 (COMM domain containing 7)
- C1QBP (complement C1q binding protein)

Link: https://pubchem.ncbi.nlm.nih.gov/compound/4967793
